Set: LJP009 HA1E 24H-PD-0325901-0.04
Species: Homo sapiens
Database: Enrichr library LINCS L1000 Chem Pert
Set type: genes differentially expressed after treatment with a drug or compound
Resource: https://clue.io/

Up-regulated or higher (31):
- ADRB2 (adrenoceptor beta 2)
- ANXA3 (annexin A3)
- C6orf62 (chromosome 6 open reading frame 62)
- CD55 (CD55 molecule (Cromer blood group))
- CLIC3 (CLIC family member 3)
- CRISP3 (cysteine rich secretory protein 3)
- DDIT4 (DNA damage inducible transcript 4)
- DDX3Y (DEAD-box helicase 3 Y-linked)
- EIF1AY (eukaryotic translation initiation factor 1A Y-linked)
- FHL1 (four and a half LIM domains 1)
- GREM1 (gremlin 1, DAN family BMP antagonist)
- HERC5 (HECT and RLD domain containing E3 ubiquitin protein ligase 5)
- ICAM1 (intercellular adhesion molecule 1)
- IL1RN (interleukin 1 receptor antagonist)
- KDM5D (lysine demethylase 5D)
- KLF6 (KLF transcription factor 6)
- KRT6A (keratin 6A)
- MAP1B (microtubule associated protein 1B)
- MPP1 (MAGUK p55 scaffold protein 1)
- MX1 (MX dynamin like GTPase 1)
- OXTR (oxytocin receptor)
- PIP5K1B (phosphatidylinositol-4-phosphate 5-kinase type 1 beta)
- PSMF1 (proteasome inhibitor subunit 1)
- RHCG (Rh family C glycoprotein)
- RPS4Y1 (ribosomal protein S4 Y-linked 1)
- SFN (stratifin)
- SLC15A2 (solute carrier family 15 member 2)
- TESC (tescalcin)
- TM7SF2 (transmembrane 7 superfamily member 2)
- TNS1 (tensin 1)
- ZNF185 (zinc finger protein 185 with LIM domain)

Down-regulated or lower (35):
- ABLIM1 (actin binding LIM protein 1)
- ACD (ACD shelterin complex subunit and telomerase recruitment factor)
- ADGRL2 (adhesion G protein-coupled receptor L2)
- ALDH7A1 (aldehyde dehydrogenase 7 family member A1)
- AZGP1 (alpha-2-glycoprotein 1, zinc-binding)
- CAVIN3 (caveolae associated protein 3)
- CHGB (chromogranin B)
- CHI3L1 (chitinase 3 like 1)
- CP (ceruloplasmin)
- CRABP1 (cellular retinoic acid binding protein 1)
- CRKL (CRK like proto-oncogene, adaptor protein)
- CYTL1 (cytokine like 1)
- DDX21 (DExD-box helicase 21)
- DLK1 (delta like non-canonical Notch ligand 1)
- EPHA3 (EPH receptor A3)
- FDX1 (ferredoxin 1)
- GLRX (glutaredoxin)
- HLA-DQB1 (major histocompatibility complex, class II, DQ beta 1)
- HMGCS2 (3-hydroxy-3-methylglutaryl-CoA synthase 2)
- IPO13 (importin 13)
- MAP7 (microtubule associated protein 7)
- MRPL19 (mitochondrial ribosomal protein L19)
- NEFL (neurofilament light chain)
- NOSIP (nitric oxide synthase interacting protein)
- NPTX2 (neuronal pentraxin 2)
- PCSK1 (proprotein convertase subtilisin/kexin type 1)
- RHOBTB3 (Rho related BTB domain containing 3)
- RNF128 (ring finger protein 128)
- RTN2 (reticulon 2)
- SDC2 (syndecan 2)
- SERPINA1 (serpin family A member 1)
- SNX7 (sorting nexin 7)
- SOX9 (SRY-box transcription factor 9)
- SPRY2 (sprouty RTK signaling antagonist 2)
- ZNF395 (zinc finger protein 395)
